Organism: Homo sapiens
Source: Harmonizome dataset NIBR DRUG-seq U2OS MoA Box Gene Expression Profiles
Set type: drug perturbation
Association: gene-drug perturbation associations by differential expression of gene following drug perturbation
Measurement: gene expression by RNA-seq

Increased expression (10):
- RPL32 (ribosomal protein L32)
- NT5DC2 (5'-nucleotidase domain containing 2)
- MYL6 (myosin light chain 6)
- MYL12B (myosin light chain 12B)
- NUDC (nuclear distribution C, dynein complex regulator)
- OXA1L (OXA1L mitochondrial inner membrane insertase)
- PPDPF (pancreatic progenitor cell differentiation and proliferation factor)
- NDUFS8 (NADH:ubiquinone oxidoreductase core subunit S8)
- MRPL52 (mitochondrial ribosomal protein L52)
- IFI27L2 (interferon alpha inducible protein 27 like 2)

Decreased expression (29):
PSMA1 CLTC PCLAF SRSF6 CNN3 FAM20B RAN ATP5MC2 ZNF740 UFSP2 THAP12 UQCRFS1 DDIAS ATP6V1B2 RHOA STMN1 RPL22 TMED7 DDX5 YWHAQ RPS13 RPL9 SLC25A5 HNRNPC SLC25A3
BCCIP COX7C MEF2D EIF1

Gene set: BA-09-PG96_10uM
Dose=10uM, GABA(A) BZ Site Receptor Antagonists;Non-Steroidal Antiinflammatory Drugs targeting GABRA1, GABRA2, GABRA3, GABRA4, GABRA5, GABRA6, GABRG2, GABRG1, GABRG3 (Novartis)
